Organism: Homo sapiens
Source: Harmonizome dataset LINCS L1000 CMAP CRISPR Knockout Consensus Signatures
Set type: gene perturbation
Association: gene-gene associations by differential expression of gene A following perturbation of gene B
Measurement: gene expression by L1000 assay

Increased expression (249):
SELENOP MT1E SIRT3 LYZ TM4SF1 LTF S100A8 MT1G CLU MT1F MT1X MT1H MT1M S100A9 TXNDC9 PI3 MT1HL1 KRT5 NTRK2 GPM6B ID1 CSTA TFPI SERPINB3 PRDX2
CHI3L1 ADI1 TNFSF10 S100P CD59 AKR1C3 ZNF589 ADIRF SPRR1B SERPINB4 SPRR2B C1QA GATM ID4 AZGP1 CAV2 CPA3 LYPD3 PTPRN2 SEPTIN10 KIF2C SRGN KRT6A S100A12 C1QB
SPRR3 CFI AKR1C2 SLC30A1 PLBD1 GJA1 RPA3 PPP1R3C SPRR1A PLTP C1R LY6D AKR1C1 CFB MT2A HPGD SERPINB5 CXCL12 C1S DSG3 KRT14 ALOX5 KRT16 NEFH ORM1
NAMPT RNASE1 CCNG2 IL1R1 DEFA4 SLPI KRT17 CXCL8 VWF HIGD1A PHLDA1 TMT1A PKP1 DNAJA3 CAMP ANXA3 AQP1 S100A7 NRIP3 CITED2 TRPS1 CDS1 SLC16A1 SERPINB1 RHOB
CPM CXCL6 SPINK5 ALOX15B PLSCR4 P3H2 CD74 KRT1 CXCL13 KRT6B PPL APOC1 TMEM45A DHCR24 PHACTR2 NPY1R SERPINA1 SOD2 NNMT LEPROT POLE2 PLIN2 TMEM106B GSTP1 CXCL14
NTS AGT TNC CSF2RB TPSAB1 SOCS1 MXI1 LY96 TP63 DCK HOXB2 G0S2 PGGHG DIXDC1 ST6GAL1 FGFR1 MRTFB S100A2 PEX3 CKS2 CDC42EP4 CFD SCARA3 UCP2 CCL18
MANSC1 COX7B MDK HLA-DRA PERP LEPR PDGFC CSGALNACT1 TBC1D9 PLSCR1 FGFR3 VAMP8 F3 CIB1 CHI3L2 SOWAHC PDLIM4 CLC RND3 CD44 CEACAM1 FKBP1B CRCT1 MYBPC1 MAD2L1
CAV1 KLHL21 CD53 IVL IL32 CAPZA2 PDZK1IP1 MET HOXA10 RASIP1 AKR1B10 PALMD MGLL CA2 NFE2L2 CTSC LYVE1 MALL TMPRSS11D EPAS1 FOLR2 ZBTB20 PLPP3 EMP1 WWTR1
TMEM100 DCPH1 KRT13 TUBA4A DEFB4A FGFBP1 PLVAP UGCG KAZN TUBB2A AKAP7 TBX3 CP THBD PON2 ZNF185 TRIM29 LRRN3 PLCD1 NMU CH25H ARL5A KRT15 FUCA1 SFRP1
HBD IL17RB STOM MCUB ABCC3 ADGRL2 SPARCL1 FCGRT CSRP3 TGFBI COMMD8 FST COX7A1 CLDN10 ENPP2 MDFIC GSTA4 CISH RGCC GAREM1 CTSG EGLN3 POLR2D TACSTD2

Decreased expression (250):
GNAS, NVL, THBS2, GREM1, CHP1, TFF1, THBS1, ASPN, COL11A1, PLAT, NFKBIE, CTBP2, COL10A1, ZW10, MBL2, DEGS1, ADGRG6, EPCAM, CST1, COL9A2, TLR4, PRR7, WT1, PLAAT3, KRT7,
PCK1, HDAC9, MFAP5, ABHD4, SIDT2, UGT2B17, TNFSF4, KLF4, CLDN7, ITGA4, SLC25A6, TMEM158, NUAK1, DTX4, F12, FNBP1, POSTN, TRPM4, KRT8, PDE10A, LAMB1, AGR2, FOLH1B, PODXL, KCNN2,
LAT2, SCGB2A2, CNPY3, DDR2, EPYC, ACKR3, ZBTB38, TARBP1, HSPA6, ASS1, RGS5, TLN1, EHF, RABGAP1L, YBX3, MEF2C, CLDN4, ACOT9, ATP1A1, REG1B, PRAME, MMP11, L1CAM, DEFA5, CD83,
RNH1, GRB14, ARHGAP32, DDX3Y, CDH1, CX3CR1, AEBP1, SAMHD1, MAP7, RGS4, B4GALT1, AKR1D1, IRS2, RAB25, SLC39A8, SCGB2A1, SRC, USP9Y, MYH10, TDO2, INAVA, PPFIBP1, KCTD12, CCL5, CYP27B1,
KRT19, CALD1, MLPH, CAPN2, LAMP5, POGK, EEF2, PLXNC1, FABP1, REG1A, ACTG2, MTARC1, SORL1, ANXA6, TFPI2, PEA15, ARL6IP5, DDX42, CD1D, PACSIN3, ADH1B, EFHD1, RIPK4, CLEC11A, CRELD2,
STK10, GTF2H4, CEL, LDOC1, ECPAS, SSH1, U2AF1, MYH11, CLDN3, TOX3, RPS4Y1, ISL1, MUC5B, EIF4B, GCG, WWC3, LEFTY1, DUSP10, PEX6, HNRNPH1, STC1, XPO7, RAB17, OAS3, MACROH2A1,
DROSHA, PTGER4, RNF130, PLPP2, AKAP9, CEP192, EIF2S3, BPHL, PCSK1N, CD1E, FGL2, COPA, NRGN, GSE1, CIAO3, MEN1, SH3BP4, PLXNA2, AUTS2, PLA1A, DCPS, GCH1, SYNE3, EEF1A2, PTGIS,
CBX6, FGF9, E2F2, SLC38A4, USP18, CMAHP, CDC40, FBXO28, GNA13, KDM5D, HSP90AB1, KRT18, ANTXR1, ODC1, SLC22A1, VANGL1, ARSL, UCK2, CDC42EP3, ST14, OGDHL, SAP18, MFAP2, AGTPBP1, MUC2,
BCHE, WDR26, LMCD1, MELK, CCT8, HDLBP, ALCAM, NOTCH1, UGT2B4, RBM10, VLDLR, OLFML2A, SFTPA2, GEM, POLG2, ADAR, INA, GANAB, G6PC1, CD200, KARS1, RPL10, TMED9, FNDC3B, PHOX2A,
ABR, SEC24D, PEG3, NKX2-1, ALDH8A1, RIGI, INHBA, ZDHHC11, PDGFRL, H1-4, HAND2-AS1, MPDZ, KMO, TUFT1, ZNF331, SDF2L1, MDM4, GALNT14, SNAPC4, CCL11, RTN1, CHORDC1, PPP2R1B, SLC37A1, CYP7A1

Set: CYP21A2
cytochrome P450, family 21, subfamily A, polypeptide 2. This gene encodes a member of the cytochrome P450 superfamily of enzymes. The cytochrome P450 proteins are monooxygenases which catalyze many reactions involved in drug metabolism and synthesis of cholesterol, steroids and other lipids. This protein localizes to the endoplasmic reticulum and hydroxylates steroids at the 21 position. Its activity is required for the synthesis of steroid hormones including cortisol and aldosterone. Mutations in this gene cause congenital adrenal hyperplasia. A related pseudogene is located near this gene; gene conversion events involving the functional gene and the pseudogene are thought to account for many cases of steroid 21-hydroxylase deficiency. Two transcript variants encoding different isoforms have been found for this gene. [provided by RefSeq, Jul 2008] (NCBI Entrez Gene Database, 1589)
Link: https://ncbi.nlm.nih.gov/gene/1589
